# OXSR1 knockdown 96h A549

Organism: Homo sapiens
Source: Enrichr library L1000 Kinase and GPCR Perturbations
Set type: genes differentially expressed after knockdown, knockout, mutation or overexpression of the named gene
Resource: https://clue.io/

Up-regulated or higher (300):
DGKE, BMP6, OR3A1, PPIA, MCPH1, CHRNB4, KERA, CACFD1, ELOA2, SEMA3D, ATP6V0A2, NAG18, HOXB1, GPR32, MGAT5, SPATA31F2P, RAB40C, CHRND, ACOXL, SPACA1, RPL27, KCNAB1, ARSD, FGF8, TCF3,
KCNQ4, ZIC4, PTCD1, ABCA11P, LOC100507630, PLA2R1, DYNC2I1, ATP1B4, IVD, FKRP, RPS27A, DRICH1, AGGF1, ZSCAN2, MAGOH2P, RPS2, CNGB1, JAK3, AMBRA1, FLJ11292, DOCK6, PI4K2A, GNB3, GNL3LP1, PCDHB17P,
NKX6-1, ARHGEF15, KCNH6, URB1, RDH8, SIM1, THPO, OR2J2, CIRSR, KRIT1, IFNA6, FBXL6, TBX1, EXOSC1, ERC1, IMPG1, TAS2R9, DVL3, MTMR8, RPL19, P3H3, PSME2, ADAM3A, SYT5, MKRN3,
CCDC57, GDNF, TLX2, LINC00474, ADRA1A, ARMH3, UBTD1, PCDH11X, CHMP3, SIX2, FGF22, RARB, RAC2, LRRC61, MAU2, PKD2L2, HCRTR1, RARS2, ERC2-IT1, REXO4, DLC1, VENTXP1, RGR, VSX1, MPIG6B,
SLC13A2, MYH15, LAMA2, PDE3A, ASMT, HFE, LPAL2, AZGP1P1, ASXL1, NEUROG2, CCT8L2, LMAN1L, RBMXL2, CPLANE2, ZNF224, NIN, SACK1E, MTNAP1, AKAP5, CEP295, PIWIL1, RPL36A, SCIN, SLC24A1, TIMM8A,
NMUR1, LOC145678, DRD3, DOP1A, GTF2F2, MBL1P, PDE7B, PPAN, ADRB1, MMP16, KIF25-AS1, GCM2, BTRC, MYH13, TAF7L, RPL23AP53, ZPR1P1, FLJ13224, RAD21L1, MYH14, HES2, RBMY2FP, PPP1R2C, SLC25A14, RPL13A,
GSN-AS1, RBFOX2, MATN1, COLQ, NOP14-AS1, CLCNKB, ID2B, GIP, ADCY10, ARL15, OTOF, LMO1, DOCK5, TBL1Y, LOC57399, RPS19, SPAG11A, HEXA-AS1, N4BP2L1, MIF, IGH, RPL10, POU3F4, CD84, OR12D2,
MYO7B, LOC389906, SOX2, PLA2G2F, EEF1G, TLR4, PRKAG2, PDCD11, FBXO4, LOC100134713, PLAAT2, ILF3, MAGEB3, ZNF576, TACR1, FOXB1, HOXD12, H4C13, IGHG1, FOXD3, LOC100131510, SLC4A5, H2BC15, DUX4L8, STMN3,
IGLV6-57, ARHGEF5, PDX1, ORAI2, RPL7, PPARA, TNR, DLX4, GNL3L, MLL4, TCL6, PSG1, PHAF1, KCNJ13, MSH3, HTR1A, VRK3, RNF40, C10orf95, BORCS8, ARSB, MBTD1, HDAC6, RAB40A, THRA,
GYPE, SPATA31C2, METTL2B, PFN1, PBOV1, MBD2, AKAP9, ERBB3, MON2, IFNA2, SEMA4F, SPAG8, RPL11, ZFP64, LINC00837, FAM224A, MARK1, CNGB3, DNAJC17, ZNF155, HTR1D, NDUFAF7, CC2D1A, IL17A, RRAGB,
ADGRB2, CADM4, LINC00588, OSBPL7, BTN2A3P, APEX2, LOC100507164, TSR3, SPATA6L, DCLK2, IGHV5-78, IBA57, PPP2R5D, RPS27, HTR4, RPL3, POMT2, EDDM3A, GAST, ZNF696, PYGO1, DBF4B, RPS24, CDKL5, TMEM184C,
CACNA1F, GCGR, ZNF197, POFUT1, TAS2R4, RECQL5, HPS1, TCP10L, ADGB, AMELY, SLC18A3, HOXA6, GPATCH2, HOXB9, ATF7, SIX5, HPS6, TAS2R7, PODNL1, GLP1R, ZNF79, ZNF45, OR3A2, GPR6, GOSR2

Down-regulated or lower (299):
OR7A10 CRH NPC1 GPR173 DHX58 ULBP1 SIGLEC8 TMC7 AGFG1 LRRFIP2 GRIK3 ADAM5 TOLLIP TMEM127 LIM2 MTFR1 WDR59 ST3GAL4 ATXN8OS CEMIP2 CCL7 SMG6 KRT85 ARR3 GPR135
BIN3-IT1 ZSWIM1 WSCD2 BLTP1 RRH CDKN2D SIGLEC5 WDR48 PHF2 SYN3 KCNAB3 ANKRD34C TCF20 MTMR10 ADAM30 ZNF639 PXN HNRNPA3P1 SYP H1-6 GIN1 SLC45A2 TLE1 SLC7A1 PIK3R5
DST OR7A17 MYT1L CRHR1 EXTL1 PAPOLB NCKIPSD PRPH2 DGKQ BCL2 PCDHGA9 PEX5L BMP10 MAPK1IP1L CBL CRYBA4 EP400 NCAPH2 ACSBG2 IDI2-AS1 UBE2B MBNL1 FOSL2 TFIP11 SLC11A1
KDM4D TNFRSF8 GJC2 ADAM18 GRK4 IL5RA TMCO1 ATP2B2 FAM66D KDM6A ZKSCAN3 SNIP1 ANK1 CACNA1C ZNF280B MTMR3 FOXD2 SP3P TNK2 ITSN2 DISC1 NDST4 FFAR2 ANXA2P1 KIAA1614
MYEF2 ASMTL-AS1 ADPRH CAMKK2 GK2 DCAF1 GRIA4 RERE EDA2R SCARB1 RRAGA GLRA1 PITX3 ZCCHC4 H2BC13 ZNF550 EEF1A2 LOC440792 SLC25A17 CDK7 TEX13B XRCC6 ARAP2 RPS6 GPR63
BAZ2A MCMBP MIER2 QRICH1 WNT6 PCSK6 NLRX1 SSTR1 SLC19A4P RREB1 PDGFB N4BP2L2-IT2 ULK4 KCNN1 AFF3 RNPEPL1 APOL5 UBAP1 CTAGE11P NRL SMG7-AS1 OR1G1 DNM1 TBR1 COQ6
FNDC8 GPR45 ACRV1 GFRA2 DUSP13B MC2R LILRA2 BMP3 CPNE3 NCOR2 CHRNE CNDP2 RMND5A ST8SIA5 PFKFB2 ASB4 NUDT7 KCNK7 DDX28 CT55 SLCO1A2 ADGRG3 HS3ST1 ELK4 AGO4
IKZF2 CSDC2 CHRD GRIP2 NUP50 LINC00260 ADAM20 ABL2 RPSA NEUROG3 LGALS13 DNAH2 TEX11 MMP27 RANBP10 BEST1 HCN4 CCDC134 DPF3 ZCWPW1 TUBB4A PTPRR LOC81691 KCNQ3 ZZEF1
HNF4A KDM4B EDA LOC100506571 DRC4 MPPED1 TMEM151B DEFB4A SCCPDH SLC7A5 OXCT2 MXD1 PARP1 STOML1 HCFC1 MTF1 NME8 ESR1 PCDHA3 OR6A2 OSM KRT37 ELAVL2 GRM1 AKAP4
ZNF592 SP4 FGF16 SNAP91 OPN1SW XYLB GNG13 STXBP5L RIN3 SNX29 PAN2 ANKHD1 H4C6 SLC8B1 ARK2N TBX6 PPIL6 INE1 AMACR AGFG2 TNXB RAB7A OR7C1 SLC5A7 TAFAZZIN
CDC14A CLASP2 KCNK15 TACR3 P2RY4 IL1RAPL1 CAMK4 PCYT1A ZNF208 PPP4R4 IFNW1 MED13L GPC1 CSNK1A1 CHRNA2 CBLN1 SOX30 LOC100507424 STIM1 CABP1 CRYGB ERN1 SCAND2P ZNF205-AS1 KRT32
CD226 HSPA12A UTY CST8 SLC39A9 LOC441601 RAPGEF3 DYRK1A LYZL6 IFNA21 GMEB1 SLC24A2 IL25 G6PC2 ZNF335 KIAA0087 ITPK1 PAX1 RHBDD3 RPN1 PLA2G6 OXSR1 ADAM11 FAM234B
